Gene set: CPC019 HCC515 6H-BRD-K78930611-10.0
Species: Homo sapiens
Database: Enrichr library LINCS L1000 Chem Pert
Set type: genes differentially expressed after treatment with a drug or compound
Resource: https://clue.io/

Up-regulated or higher (50):
- AAK1 (AP2 associated kinase 1)
- AGK (acylglycerol kinase)
- ANXA11 (annexin A11)
- APOOL (apolipoprotein O like)
- ARL4C (ARF like GTPase 4C)
- ATF4 (activating transcription factor 4)
- ATP6V0E1 (ATPase H+ transporting V0 subunit e1)
- BRD3OS (BRD3 opposite strand)
- BTBD3 (BTB domain containing 3)
- BTD (biotinidase)
- BTF3P11 (basic transcription factor 3 pseudogene 11)
- C2orf72 (chromosome 2 open reading frame 72)
- C5 (complement C5)
- CACTIN (cactin, spliceosome C complex subunit)
- CAV1 (caveolin 1)
- CCDC81 (coiled-coil domain containing 81)
- CD44 (CD44 molecule (IN blood group))
- CEP76 (centrosomal protein 76)
- CORIN (corin, serine peptidase)
- CPD (carboxypeptidase D)
- CUL9 (cullin 9)
- DNTTIP2 (deoxynucleotidyltransferase terminal interacting protein 2)
- ELOC (elongin C)
- GUF1 (GTP binding elongation factor GUF1)
- IGFBP3 (insulin like growth factor binding protein 3)
- ITFG1 (integrin alpha FG-GAP repeat containing 1)
- KAT7 (lysine acetyltransferase 7)
- KDM5B (lysine demethylase 5B)
- KHDRBS3 (KH RNA binding domain containing, signal transduction associated 3)
- LY75 (lymphocyte antigen 75)
- MLNR (motilin receptor)
- NPEPL1 (aminopeptidase like 1)
- ODR4 (odr-4 GPCR localization factor homolog)
- P4HA2 (prolyl 4-hydroxylase subunit alpha 2)
- PKLR (pyruvate kinase L/R)
- PLXNA1 (plexin A1)
- REEP4 (receptor accessory protein 4)
- RPA1 (replication protein A1)
- RPL18 (ribosomal protein L18)
- RREB1 (ras responsive element binding protein 1)
- SSTR3 (somatostatin receptor 3)
- TOR1AIP1 (torsin 1A interacting protein 1)
- TOX4 (TOX high mobility group box family member 4)
- XK (X-linked Kx blood group antigen, Kell and VPS13A binding protein)
- ZNF10 (zinc finger protein 10)
- ZNF148 (zinc finger protein 148)
- ZNF821 (zinc finger protein 821)
- ZNF83 (zinc finger protein 83)
- ZNF862 (zinc finger protein 862)
- ZNF91 (zinc finger protein 91)

Down-regulated or lower (29):
- CD69 (CD69 molecule)
- MAP2K2 (mitogen-activated protein kinase kinase 2)
- ETF1 (eukaryotic translation termination factor 1)
- PLSCR1 (phospholipid scramblase 1)
- MTCL1 (microtubule crosslinking factor 1)
- CUL4B (cullin 4B)
- NRSN2 (neurensin 2)
- CACNA1A (calcium voltage-gated channel subunit alpha1 A)
- BBS4 (Bardet-Biedl syndrome 4)
- ARHGAP25 (Rho GTPase activating protein 25)
- NCR3 (natural cytotoxicity triggering receptor 3)
- FERMT2 (FERM domain containing kindlin 2)
- PHKG2 (phosphorylase kinase catalytic subunit gamma 2)
- GNG5 (G protein subunit gamma 5)
- ADRA1A (adrenoceptor alpha 1A)
- LRP10 (LDL receptor related protein 10)
- AMDHD2 (amidohydrolase domain containing 2)
- CMPK1 (cytidine/uridine monophosphate kinase 1)
- B3GNT3 (UDP-GlcNAc:betaGal beta-1,3-N-acetylglucosaminyltransferase 3)
- HNRNPH2 (heterogeneous nuclear ribonucleoprotein H2)
- NEUROG3 (neurogenin 3)
- KLHDC8A (kelch domain containing 8A)
- GINS2 (GINS complex subunit 2)
- ANK2 (ankyrin 2)
- GNAT1 (G protein subunit alpha transducin 1)
- NMT1 (N-myristoyltransferase 1)
- CPNE3 (copine 3)
- IL16 (interleukin 16)
- BLMH (bleomycin hydrolase)
